Organism: Mus musculus
Source: Enrichr library SysMyo Muscle Gene Sets
Set type: genes differentially expressed in disease samples or models against controls
Resource: http://sys-myo.rhcloud.com/

Up-regulated or higher (130):
- Lsm6 (LSM6 homolog, U6 small nuclear RNA and mRNA degradation associated)
- Ndufs8 (NADH:ubiquinone oxidoreductase core subunit S8)
- Akap1 (A kinase anchor protein 1)
- Msl3 (MSL complex subunit 3)
- Slc25a22 (solute carrier family 25 (mitochondrial carrier, glutamate), member 22)
- Slc25a34 (solute carrier family 25, member 34)
- Lmcd1 (LIM and cysteine-rich domains 1)
- Ostm1 (osteopetrosis associated transmembrane protein 1)
- Atg2a (autophagy related 2A)
- Lclat1 (lysocardiolipin acyltransferase 1)
- Mrpl14 (mitochondrial ribosomal protein L14)
- Ptpn3 (protein tyrosine phosphatase, non-receptor type 3)
- Slc30a1 (solute carrier family 30 (zinc transporter), member 1)
- Coro6 (coronin 6)
- Pacsin2 (protein kinase C and casein kinase substrate in neurons 2)
- Sh2d4a (SH2 domain containing 4A)
- Phyh (phytanoyl-CoA hydroxylase)
- Slc41a1 (solute carrier family 41, member 1)
- Ankrd2 (ankyrin repeat domain 2)
- Fitm2 (fat storage-inducing transmembrane protein 2)
- Glrx5 (glutaredoxin 5)
- Ybx2 (Y box protein 2)
- Ung (uracil DNA glycosylase)
- Dusp26 (dual specificity phosphatase 26)
- Nnt (nicotinamide nucleotide transhydrogenase)
- Ca14 (carbonic anhydrase 14)
- Acadvl (acyl-Coenzyme A dehydrogenase, very long chain)
- Acot13 (acyl-CoA thioesterase 13)
- Dmpk (dystrophia myotonica-protein kinase)
- Acaa2 (acetyl-CoA acyltransferase 2)
- Slc25a12 (solute carrier family 25 (mitochondrial carrier, Aralar), member 12)
- Psme1 (proteasome (prosome, macropain) activator subunit 1 (PA28 alpha))
- Cyc1 (cytochrome c-1)
- Sdhb (succinate dehydrogenase complex, subunit B, iron sulfur (Ip))
- Scn4b (sodium channel, type IV, beta)
- Epdr1 (ependymin related 1)
- Atp1b1 (ATPase, Na+/K+ transporting, beta 1 polypeptide)
- Il10rb (interleukin 10 receptor, beta)
- 2310040G24Rik (RIKEN cDNA 2310040G24 gene)
- Mcee (methylmalonyl CoA epimerase)
- Evc (EvC ciliary complex subunit 1)
- Adig (adipogenin)
- Nudt8 (nudix hydrolase 8)
- Apol6 (apolipoprotein L 6)
- Ddt (D-dopachrome tautomerase)
- Perm1 (PPARGC1 and ESRR induced regulator, muscle 1)
- Ndufa8 (NADH:ubiquinone oxidoreductase subunit A8)
- Actn2 (actinin alpha 2)
- Carns1 (carnosine synthase 1)
- Atp1b4 (ATPase Na+/K+ transporting, beta 4 polypeptide)
- Shank3 (SH3 and multiple ankyrin repeat domains 3)
- Vwa8 (von Willebrand factor A domain containing 8)
- 2310001K24Rik (RIKEN cDNA 2310001K24 gene)
- Eci1 (enoyl-Coenzyme A delta isomerase 1)
- Hsdl2 (hydroxysteroid dehydrogenase like 2)
- Itga1 (integrin alpha 1)
- Coq8a (coenzyme Q8A)
- Decr1 (2,4-dienoyl CoA reductase 1, mitochondrial)
- Dlat (dihydrolipoamide S-acetyltransferase)
- Clpb (ClpB caseinolytic peptidase B)
- Acadm (acyl-Coenzyme A dehydrogenase, medium chain)
- Homer2 (homer scaffolding protein 2)
- Iqsec2 (IQ motif and Sec7 domain 2)
- Hsbp1l1 (heat shock factor binding protein 1-like 1)
- Chst8 (carbohydrate sulfotransferase 8)
- Kcnq4 (potassium voltage-gated channel, subfamily Q, member 4)
- Hibadh (3-hydroxyisobutyrate dehydrogenase)
- Nceh1 (neutral cholesterol ester hydrolase 1)
- Idh2 (isocitrate dehydrogenase 2 (NADP+), mitochondrial)
- Bag3 (BCL2-associated athanogene 3)
- Hadha (hydroxyacyl-CoA dehydrogenase trifunctional multienzyme complex subunit alpha)
- Rnf114 (ring finger protein 114)
- Acot7 (acyl-CoA thioesterase 7)
- Sod2 (superoxide dismutase 2, mitochondrial)
- Crhr2 (corticotropin releasing hormone receptor 2)
- Magix (MAGI family member, X-linked)
- Sacs (sacsin)
- Casq2 (calsequestrin 2)
- Plet1os (placenta expressed transcript 1, opposite strand)
- Padi2 (peptidyl arginine deiminase, type II)
- Coq7 (demethyl-Q 7)
- Vegfb (vascular endothelial growth factor B)
- Osbpl1a (oxysterol binding protein-like 1A)
- Fads6 (fatty acid desaturase domain family, member 6)
- Slc25a29 (solute carrier family 25 (mitochondrial carrier, palmitoylcarnitine transporter), member 29)
- Rps6kc1 (ribosomal protein S6 kinase C1)
- Dhrs11 (dehydrogenase/reductase 11)
- Pank4 (pantothenate kinase 4)
- Rtn4ip1 (reticulon 4 interacting protein 1)
- Grb14 (growth factor receptor bound protein 14)
- Ak4 (adenylate kinase 4)
- Aqp4 (aquaporin 4)
- Tmem37 (transmembrane protein 37)
- Nrap (nebulin-related anchoring protein)
- Gstk1 (glutathione S-transferase kappa 1)
- Ldhb (lactate dehydrogenase B)
- Stard7 (StAR related lipid transfer domain containing 7)
- BC048679 (cDNA sequence BC048679)
- Cpt2 (carnitine palmitoyltransferase 2)
- Slc40a1 (solute carrier family 40 (iron-regulated transporter), member 1)
- Ndufv1 (NADH:ubiquinone oxidoreductase core subunit V1)
- Acot2 (acyl-CoA thioesterase 2)
- Msrb2 (methionine sulfoxide reductase B2)
- Ech1 (enoyl coenzyme A hydratase 1, peroxisomal)
- Art5 (ADP-ribosyltransferase 5)
- Clcn3 (chloride channel, voltage-sensitive 3)
- Il15 (interleukin 15)
- Gatd3a (glutamine amidotransferase like class 1 domain containing 3A)
- Tspan7 (tetraspanin 7)
- Tmem65 (transmembrane protein 65)
- Crybg3 (beta-gamma crystallin domain containing 3)
- Pfkfb1 (6-phosphofructo-2-kinase/fructose-2,6-biphosphatase 1)
- Mtfp1 (mitochondrial fission process 1)
- Oplah (5-oxoprolinase (ATP-hydrolysing))
- Ndufa9 (NADH:ubiquinone oxidoreductase subunit A9)
- Mcrip2 (MAPK regulated corepressor interacting protein 2)
- Mlycd (malonyl-CoA decarboxylase)
- Cdc42ep2 (CDC42 effector protein 2)
- Adk (adenosine kinase)
- Zfp703 (zinc finger protein 703)
- Dapk2 (death-associated protein kinase 2)
- Lrtm1 (leucine-rich repeats and transmembrane domains 1)
- Gcdh (glutaryl-Coenzyme A dehydrogenase)
- Pccb (propionyl Coenzyme A carboxylase, beta polypeptide)
- Got1 (glutamic-oxaloacetic transaminase 1, soluble)
- P2ry1 (purinergic receptor P2Y, G-protein coupled 1)
- Slc25a20 (solute carrier family 25 (mitochondrial carnitine/acylcarnitine translocase), member 20)
- Suclg2 (succinate-Coenzyme A ligase, GDP-forming, beta subunit)
- Mdh1 (malate dehydrogenase 1, NAD (soluble))
- Gm11716 (predicted gene 11716)

Gene list: MGS965 Murine age8wk quad ERRgamma overexpression v control GSE22086
Study: GSE22086
